Organism: Homo sapiens
Source: Enrichr library LINCS L1000 Chem Pert
Set type: genes differentially expressed after treatment with a drug or compound
Resource: https://clue.io/

Up-regulated or higher (16):
EPHX2, RPN1, ITGA10, HROB, ITGB5, BIRC3, TFDP1, AGPAT1, LCN2, LHX1, CRLF3, CRYGB, PSME2, NR3C2, PRUNE1, GNB1L

Down-regulated or lower (73):
CALY, KCNMA1, CHD8, ZNF329, SMNDC1, TMEM230, MVB12B, PTPRF, ZNF821, TWF2, CAPN10, TSKU, IPO7, CPNE6, CACNG5, ADAMTS7, APIP, CDC14B, ATP5MJ, CEP85, SORBS3, LINC01565, GET1, GREM2, ADCK2,
TP53BP1, IQGAP1, AMACR, ATP2B2, CLDN11, CYSLTR2, ASAP2, FN1, ZNF862, MAPK13, CALU, DUSP3, ATF4, FAM149B1, SPAG7, CEP290, BHLHE40, KNG1, MAPKAPK2, BABAM2, CCDC59, CA4, C11orf71, APMAP, COPS8,
CEP97, HLA-DRA, AASS, DKK3, COPS7B, ENPP1, SH3BP5, PTK2B, PRCP, BHMT, APOE, RAC2, H2BC8, PNMA2, ARHGAP35, HOMER2, CES3, DPYSL3, WSB1, AURKAIP1, HDAC6, CARMIL1, ARID5B

Gene set: CPC006 HA1E 6H-BRD-K54256913-10.0
